CPC002 HA1E 6H-nortriptyline hydrochloride-10.0
Homo sapiens, Enrichr library LINCS L1000 Chem Pert

Set type: genes differentially expressed after treatment with a drug or compound
Resource: https://clue.io/

Up-regulated or higher (94):
AASS ABCC6 ABI2 ACD ADGRG1 AOX1 AP2S1 APOF ASAH1 ASMTL B3GALT4 CAPRIN1 CCL5 CD320 CEP76 CERK CHAC1 CHRDL1 CMAS COLGALT2 COPS7B COX7A2 COX7B CPD DKFZP434A062
DPF2 DYNLT3 EIF3K ENDOU EPS8 ERG28 FAM234B FTSJ1 GATA3 GCLC GNB5 HTR5A HUNK IGHM IL16 IMPG1 INTS9 ITGA4 ITGB3 KAZN KBTBD11 KDM4A KIAA0485 KLHL26 KLHL9
KRT5 LEPR MVP NCR1 NOTCH1 NPBWR2 NPEPL1 NPRL3 NR0B1 NR0B2 NR2F6 NR3C1 NRXN2 NSDHL PDE4DIP PGAM1 PKLR PLPBP PMP22 PNLIPRP2 POLR2I PPP1R14B PRAF2 PRPF18 REEP4
RPA1 RPS6KB1 RREB1 SIGLEC8 SPICE1 SYNRG TANK TAPBPL TBC1D1 TCF20 TDRD3 TEAD3 TGM2 THAP9 TJAP1 WASHC3 WNT7A ZNF629 ZNF646

Down-regulated or lower (47):
ACSBG1, ADCY2, ARHGAP15, ARHGAP25, ARID5B, ASAP3, ATG3, ATP2B1, ATRX, BABAM2, BCL7A, CACNB1, CASP2, CEBPE, CENPS, CFLAR, CLDN7, COL4A1, CSTF1, CYP2A7, DR1, ESRRA, EVA1B, FCMR, FGFR2,
FMO2, FOXG1, H3C11, HOMER2, IARS2, MAGEB2, NR2E3, NRIP1, PGRMC1, PRLH, PTPN1, PVR, RALGDS, RHOA, SOCS2, STK25, ZNF783, ZNF79, ZNF862, ZNHIT2, ZNHIT3, ZNHIT6
